Organism: Mus musculus
Source: Enrichr library RNAseq Automatic GEO Signatures Mouse
Set type: genes differentially expressed between conditions of a GEO RNA-seq study

Up-regulated or higher (250):
Toe1, Jcad, Rmp64, Clu, Kpna2, Eno1b, Cfap119, Gm13868, Glyr1, Galnt10, Exosc5, Carm1, Fah, Zfyve26, Gtf3c1, Fkbpl, Rnf111, Mapkbp1, Kif20a, Guca1a, H2-Ob, Map2k2, Nr1d2, Utp4, Shq1,
Zfp507, Elovl3, Cpeb1, Nr1d1, Tef, Hibch, Zfyve19, Gm29609, Gal3st4, Slc12a8, Stmn3, Hdac5, Prex1, Stk10, Gfod1, Isyna1, Selenoh, Gm21992, Mif, Dbp, Suv39h1, Tpk1, Mgat3, Endou, Per2,
Zfp438, Mrnip, Maneal, Phrf1, Pigg, Slc35a4, Xpo5, Pde4c, Proser1, Vangl2, Gm8203, Atrn, Lhpp, Cep20, Rint1, Mst1r, Wars1, Ppfia4, Stk11, Gm16580, Pdxk, Epb41l4a, Plac1, Nrm, Serpind1,
Vpreb1a, Vcpip1, Vhl, Snx31, Gprc5a, Myo1d, Gnpat, Sf3b4, Gpr19, Erdr1x, Moap1, Lin37, Accs, Scamp5, Ephb2, Nlrc5, Zfp566, Uqcrq, Cd151, Ttc4, Ppp1r16a, Catip, Cldn4, Slc46a1, Pak1ip1,
Nanp, Dennd10, Usf1, Ptn, Plau, Pnpla7, Retreg3, Adhfe1, Fbxo25, Tm7sf2, Fbxw7, Pmf1, Hmmr, Atp9a, Camk1, Ddx49, Zbed4, Smarcd3, Ccl21d, Adck1, Slc67a1, Ppfibp2, Zfp641, Abtb1, Snx29,
Nsdhl, Syce1, Pus10, Tubgcp2, Mrps28, Slc46a3, Shroom4, Manea, Ncbp1, Ogfod1, Mn1, Ptpn6, Sdcbp2, Rpusd4, Aldh1l1, Bicdl2, Prkab1, Zkscan14, Cenpe, Asb6, Tmod2, Cgnl1, Dnajc11, Tubgcp3, Pgam5,
Il15ra, Dusp18, Pus7, Dusp14, C5ar1, Mthfd1l, Gmps, Cxcl3, Rasd1, Ube2l6, Ipo13, Trit1, B3gnt2, Plin2, Gm38317, Chac2, Btd, Tinagl1, Ttc9c, Nphp3, Acat2, Tspo, Pepd, Klhl8, Mark1,
Pkn3, Erc2, Hmox1, Ighm, Ripk3, Pth1r, Slc25a30, Crip2, Zfp623, Gm28042, Ror1, Slc5a6, Nkrf, Castor1, Pcdhb17, Hhip, Mob3c, Tafa5, Ddias, Atad2, Kctd16, Jade1, Dhx37, Snrnp48, Rgs5,
Ccdc141, Tmem25, Hspa12a, Arl6ip5, Orc2, Tkfc, Ccnb2, Flvcr2, Nfrkb, Acd, Map3k14, Ppp2r5b, Wdr54, Yif1b, Il2rg, Zfp180, Adcyap1r1, Rcl1, Ddx47, Tbpl1, Map1a, Galnt4, Nckap5l, Cdc6, Armc10,
Pcid2, Tram1l1, Pnpla2, Ucp2, Saal1, 4921524J17Rik, Nqo1, Ptges3l, Slc35d2, Gjc2, Triobp, Med20, Max, Ebf4, Timm10b, Ppp1r9b, Xylb, Ccdc124, Epyc, Ube2v1, Rad9a, Usp2, Cd72, Traf6, Psat1

Down-regulated or lower (250):
Med11, Fhit, Aif1, Zfp560, B3galt6, Ctla2a, Sp4, Flt4, Fam178b, Hyi, Lgr5, Rmdn3, Ube2d-ps, Negr1, Arl5c, Gm10046, Ift70b, Nmb, Ccdc71, Oxnad1, Etv1, Gm6882, Gramd4, Vps51, Ptdss2,
Dhps, Hoxb7, Acot6, Cby1, F8a, Pdss1, Tbc1d8b, Iqck, Ovca2, Angpt4, Il18r1, R3hcc1, Zfp229, Zfp551, Gstm7, Daam2, Nudt7, Ap4b1, Kcp, Fam117b, GM42742, Kif22, Stard6, Trim44, Col23a1,
Chml, Selenoo, Tpst2, Gpr88, Itgae, Fbxo6, Zfp991, Hrh1, Fgf12, Mustn1, Nkain4, Echdc3, Htra2, Dnajc9, Usp1, Kctd7, Ddah1, Ccdc17, Llph-ps2, Nudt1, Cep95, Txndc15, Zc3h12b, Rab4a, Polm,
Plxnc1, Prr5, Spata2, Lrmda, Tmem64, Bicra, Rsph9, Cysltr2, Slc16a9, Uqcc3, Acvr1b, BC022687, Magohb, Sphkap, Cacnb4, Ttc16, Icam4, Zfp160, Inmt, Lig3, 9130401M01Rik, Dusp12, Chst7, GM28048, Spryd7,
Ift43, Arrb2, Gpr137, AI597479, Cldn1, Cep76, Dnah2, Rbp1, Gm14648, Pgbd1, Usp40, Arrdc1, Hdhd3, Dut, Rpap1, Gstcd, Lgi3, Adat2, Zfp219, Ptpn21, Mmrn2, Pigq, C2cd2l, Rufy1, Sytl2,
Atp1b2, Slc52a2, 3110040N11Rik, Klc4, Pax1, Zfp790, Lrrc8d, Sv2a, Galnt15, Marcksl1, Krt23, Zfp467, Adam11, Churc1, Rtl8b, Pctp, Cdkl2, Itgal, Tspyl5, Kifc2, Mettl23, Atmin, Bglap, Zbtb40, Exosc4,
Rnaset2b, Amigo3, Pigp, Kbtbd8, Tnni1, Kcne5, Pcdhb9, Polr3h, Thsd1, Dennd4b, Sccpdh, Dio3, Pcdhb21, Ercc6l, Cd52, Prdm8, Commd5, Gnb1l, Zfp946, Metrn, Cfap97, Mrpl43, Irgq, Zbed3, Babam1,
Pycr2, Bmp2, Myoc, Zfp429, Yju2, Mus81, Myl2, Npm3, Sh3bp5l, Serpinb6c, Snx15, Gstm6, Slf1, Sumf1, Gm9531, Polr1h, Sv2c, Phf7, Cdkn1a, Cilp, Gm21988, Dync2i1, Zfp664, Zfp944, B3galt4,
Zfp94, Zfp974, Wfikkn2, Zbtb8os, Ripk2, Nt5m, Samd10, Nox4, Caap1, Lrwd1, Slamf8, Psmc3ip, Lars2, Amigo1, Mrpl37, Psen2, Rpl30-ps9, Cog1, Zfp787, Tcf19, Wdtc1, Klhl21, Prkg1, Ccdc137, Krt36,
C2cd2, Atg16l2, Cela1, Rab36, Med17, Tmem141, Gm44790, Fxyd2, Pdzrn3, 2200002D01Rik, Tead2, Tnnc2, Ptgr3, Gng8, Dnase1l2, Zfp512, Nat8f3, Bmal1, Vegfc, Sult1a1, Klhl20, Fbxl22, Tsen15, Rnf31, Fen1

Set: Adipocyte Precursor Apc Per3 GSE92762 1
Study: GSE92762
